CBL
Homo sapiens, Harmonizome dataset CM4AI KOLF21J CRISPRi Gene Perturbation Atlas

Cbl proto-oncogene, E3 ubiquitin protein ligase. This gene is a proto-oncogene that encodes a RING finger E3 ubiquitin ligase. The encoded protein is one of the enzymes required for targeting substrates for degradation by the proteasome. This protein mediates the transfer of ubiquitin from ubiquitin conjugating enzymes (E2) to specific substrates. This protein also contains an N-terminal phosphotyrosine binding domain that allows it to interact with numerous tyrosine-phosphorylated substrates and target them for proteasome degradation. As such it functions as a negative regulator of many signal transduction pathways. This gene has been found to be mutated or translocated in many cancers including acute myeloid leukaemia. Mutations in this gene are also the cause of Noonan syndrome-like disorder. [provided by RefSeq, Mar 2012] (NCBI Entrez Gene Database, 867)

Set type: gene perturbation
Association: gene-gene perturbation associations by differential expression of gene A following perturbation of gene B
Measurement: gene expression by RNA-seq

Increased expression (202):
ANKRD40CL FAM221B FRG2C CDH17 EXTL1 RAD51AP2 CER1 GCOM1 S100B CEACAM20 TYROBP PRR22 SPMIP10 PPP1R27 ZNF436 SPEGNB MMP20 NDRG1 CABP4 MS4A6E NANOS2 HCRTR1 CFHR3 SERPINA11 DNAJC5B
OR52H1 PDE6A COLEC10 VWA5B2 CDH5 MAP3K7CL FGL1 DCAF4L1 PBOV1 KCNRG INIP TTLL8 TMEM125 PRDM16 SULT6B1 CPLX4 PAX2 OR2J2 PON1 PDYN MILR1 CCNB1 MYBPC3 C8orf48 SLC25A41
OSR2 ASGR2 TAS2R3 ZNF705B OR51M1 TSPAN1 GRAP ADRB3 FMOD SPRR2A ADGRG7 CLDN16 AVPR1A FAM90A24 CFAP276 AKAIN1 CTXND1 CD8B2 NOTCH2NLB ADAMTSL4-AS2 GATA1 DLK2 ACE2 SLC22A10 SLC22A11
ATP13A5 DMP1 PCDHB11 CLDN9 CCR6 PTP4A1 C10orf67 ZIC4 TACSTD2 TFEC TBX3 GLIPR1L2 PGLYRP4 FGFBP2 GDF9 PPIAL4H EDN3 MUC16 COXFA4L2 FUT5 PRR35 LRRC74B OCM NR5A1 CETP
SLCO1C1 CASQ2 MMEL1 HLA-DMB OPN1SW RAP1GAP2 GPR50 BRDT ZBP1 PRKACG GP5 PTGES3 PALMD SLC52A3 CLEC7A TBPL2 C11orf16 HSF5 POU2AF1 PCDHGA2 CLN5 AOC1 TEN1 BHLHA15 NACA2
SPAG8 GOLGA8K SPAG6 GOLGA8R GCNT3 FAM181B SLC22A7 ABCA4 ADRA2A TEX29 CFI LPA PASD1 HMX1 GAS2L2 CLEC18A HIGD1C SPDEF TPH1 PLA2G10 SFTA2 MYO15A CHKA ADRM1 AURKC
ARHGAP9 TNFRSF8 RFX8 PGGHG RPH3A EVI5 ACTMAP SHISA8 ARMC7 OLFML1 DBH ADAMTS10 SENP3 ASNS ERH XDH SF3B6 OPA1 E2F1 NAT9 PKIA OR52A1 MEN1 FER1L5 BRF2
NAV1 ZNF766 UBB PAFAH1B1 GMNN DHX36 ASNSD1 RADIL GGNBP2 TANK C6orf118 ABL1 BACH2 APOC1 MNT THAP7 TRIM33 RSRC2 FOXJ3 ZNF595 H2AZ1 ZSCAN1 SH3BGR SLC15A3 RPL41
UBE2L6 LINC02762

Decreased expression (113):
- FBLN7 (fibulin 7)
- SLC26A7 (solute carrier family 26 member 7)
- HTR1A (5-hydroxytryptamine receptor 1A)
- CIDEB (cell death inducing DFFA like effector b)
- FADS2 (fatty acid desaturase 2)
- PRKD3 (protein kinase D3)
- MMP21 (matrix metallopeptidase 21)
- SUSD5 (sushi domain containing 5)
- CPM (carboxypeptidase M)
- APOH (apolipoprotein H)
- NIF3L1 (NGG1 interacting factor 3 like 1)
- ULBP3 (UL16 binding protein 3)
- OCA2 (OCA2 melanosomal transmembrane protein)
- USP42 (ubiquitin specific peptidase 42)
- MPP7 (MAGUK p55 scaffold protein 7)
- CBL (Cbl proto-oncogene)
- CNGA4 (cyclic nucleotide gated channel subunit alpha 4)
- MSRB2 (methionine sulfoxide reductase B2)
- PKNOX1 (PBX/knotted 1 homeobox 1)
- CORO6 (coronin 6)
- MYO1C (myosin IC)
- TMC8 (transmembrane channel like 8)
- ELMOD3 (ELMO domain containing 3)
- NLRP3 (NLR family pyrin domain containing 3)
- PCGF6 (polycomb group ring finger 6)
- GMFG (glia maturation factor gamma)
- RAB7B (RAB7B, member RAS oncogene family)
- LRRC56 (leucine rich repeat containing 56)
- TMEM100 (transmembrane protein 100)
- RHCG (Rh family C glycoprotein)
- PLCZ1 (phospholipase C zeta 1)
- SEMA3G (semaphorin 3G)
- KLRF1 (killer cell lectin like receptor F1)
- DERPC (DERPC proline and glycine rich nuclear protein)
- LGALS7B (galectin 7B)
- ENPP6 (ectonucleotide pyrophosphatase/phosphodiesterase 6)
- CD5 (CD5 molecule)
- RASL10A (RAS like family 10 member A)
- EGFLAM (EGF like, fibronectin type III and laminin G domains)
- HMGXB4 (HMG-box containing 4)
- AKR7L (aldo-keto reductase family 7 like (gene/pseudogene))
- PTX3 (pentraxin 3)
- GFRA3 (GDNF family receptor alpha 3)
- BTLA (B and T lymphocyte associated)
- GPR35 (G protein-coupled receptor 35)
- SIGLEC15 (sialic acid binding Ig like lectin 15)
- KIF1C-AS1 (KIF1C antisense RNA 1)
- NOX4 (NADPH oxidase 4)
- ZCCHC12 (zinc finger CCHC-type containing 12)
- AOC2 (amine oxidase copper containing 2)
- CD8A (CD8 subunit alpha)
- SLC25A36 (solute carrier family 25 member 36)
- PRPH2 (peripherin 2)
- CD53 (CD53 molecule)
- ALDH3B1 (aldehyde dehydrogenase 3 family member B1)
- BMX (BMX non-receptor tyrosine kinase)
- ACTR3C (actin related protein 3C)
- ADAM17 (ADAM metallopeptidase domain 17)
- PARP4 (poly(ADP-ribose) polymerase family member 4)
- SCUBE2 (signal peptide, CUB domain and EGF like domain containing 2)
- NACAD (NAC alpha domain containing)
- ACVR2B (activin A receptor type 2B)
- GLRX2 (glutaredoxin 2)
- EQTN (equatorin)
- PARVA (parvin alpha)
- NPIPA6 (nuclear pore complex interacting protein family, member A6)
- ZNF160 (zinc finger protein 160)
- CACNA2D2 (calcium voltage-gated channel auxiliary subunit alpha2delta 2)
- PEX2 (peroxisomal biogenesis factor 2)
- PLAC9 (placenta associated 9)
- DPYSL4 (dihydropyrimidinase like 4)
- PCDH7 (protocadherin 7)
- LMO3 (LIM domain only 3)
- ACE (angiotensin I converting enzyme)
- TRIM39 (tripartite motif containing 39)
- ULK3 (unc-51 like kinase 3)
- KPNA5 (karyopherin subunit alpha 5)
- PURG (purine rich element binding protein G)
- ARPC5L (actin related protein 2/3 complex subunit 5 like)
- SLC24A1 (solute carrier family 24 member 1)
- KCNMA1 (potassium calcium-activated channel subfamily M alpha 1)
- XKR7 (XK related 7)
- PARP14 (poly(ADP-ribose) polymerase family member 14)
- RAB13 (RAB13, member RAS oncogene family)
- DCP2 (decapping mRNA 2)
- TAF5L (TATA-box binding protein associated factor 5 like)
- TMX3 (thioredoxin related transmembrane protein 3)
- CEP131 (centrosomal protein 131)
- FAM47E (family with sequence similarity 47 member E)
- TTLL10 (tubulin tyrosine ligase like 10)
- CFAP53 (cilia and flagella associated protein 53)
- ARFIP1 (ARF interacting protein 1)
- ANKS3 (ankyrin repeat and sterile alpha motif domain containing 3)
- ZFP1 (ZFP1 zinc finger protein)
- ZDBF2 (zinc finger DBF-type containing 2)
- TFEB (transcription factor EB)
- C2CD2L (C2CD2 like)
- SLC22A17 (solute carrier family 22 member 17)
- CEBPG (CCAAT enhancer binding protein gamma)
- ROGDI (rogdi atypical leucine zipper)
- BCAT1 (branched chain amino acid transaminase 1)
- CMKLR1 (chemerin chemokine-like receptor 1)
- SOX30 (SRY-box transcription factor 30)
- ZNF774 (zinc finger protein 774)
- IFI30 (IFI30 lysosomal thiol reductase)
- PRKCE (protein kinase C epsilon)
- SPTLC2 (serine palmitoyltransferase long chain base subunit 2)
- MIEF2 (mitochondrial elongation factor 2)
- NDNF (neuron derived neurotrophic factor)
- MRPS18B (mitochondrial ribosomal protein S18B)
- KCNK6 (potassium two pore domain channel subfamily K member 6)
- GPATCH4 (G-patch domain containing 4 (gene/pseudogene))
- NOTCH4 (notch receptor 4)
